# Locuses With Decreased DNA Methylation In Frontal Lobe Of AD Vs Control GSE72778

Organism: Homo sapiens
Source: Enrichr library HDSigDB Human 2021
Set type: gene signatures collected for Huntington's disease research
Resource: https://www.hdinhd.org/

Genes (282):
ABCC2 ABCF1 ACTA2 ACVR1 ADAM19 ADCY9 ADGRB1 AFAP1 AHNAK AKAP5 AMELX AMELY AMPD2 ANKRD34A ANTXR2 ARHGAP22 ARHGEF12 ARHGEF28 ARVCF ASTN2 ATAD2 ATOH8 AUTS2 AXIN2 B3GLCT
BACH2 BCAN BCL3 BCOR BHLHE40 BRF1 BTBD6 CACNB2 CCDC163 CCDC42 CDH24 COL16A1 COL9A3 CORO7 COX7A1 CPA2 CRADD CRTAC1 CSNK1D CTPS2 DAB2IP DAZ1 DAZ2 DAZ3 DAZ4
DAZL DDX3Y DMRTA2 DNAI1 DNMT3A DR1 DST DUSP15 DYSF EFHC2 EIF1AX EIF1AY EIF3A ERBB2 ESYT1 FAM219A FAM229B FARP1 FAS FBXO34 FER FEZF2 FGF18 FGF2 FHIT
FKBP5 FOSL2 FRMD4A FXYD6 FXYD6P3 GAS7 GEMIN8 GGA2 GNAQ GPC6 GULP1 HAPLN2 HDAC7 HEPH HLA-DQB1 HLA-DQB2 HRAS HSFY1 HSFY2 HSPB7 HTR2A HTRA1 IER5 IGF1R INHBB
INTU ISG20L2 KANK1 KCNJ11 KCNK15 KDM5D KIRREL3 KLF6 KLHL3 LAMC1 LDB3 LEPR LEPROT LHFPL2 LHX2 LOX LRRK1 LYSMD2 MAML1 MAP2K3 MAP3K20 MAP3K8 MAZ MCC MED26
MEIS1 MIDEAS MMACHC MND1 MPZL1 MR1 MRPS18A MSI2 MTHFD1L MUS81 MYO1D MYOM2 NAB2 NBEAL2 NEK6 NFKB2 NHS NINJ2 NLGN4X NLGN4Y NMT1 NRG2 NRG3 NRXN3 NSUN5
NSUN5P2 NTNG2 NUDT15 ODC1 OPRL1 OSBPL1A PACS1 PCDH11X PCDH11Y PCDHGA1 PCDHGA10 PCDHGA11 PCDHGA12 PCDHGA2 PCDHGA3 PCDHGA4 PCDHGA5 PCDHGA6 PCDHGA7 PCDHGA8 PCDHGA9 PCDHGB1 PCDHGB2 PCDHGB4 PCDHGB5
PCDHGB6 PCDHGB7 PCDHGB8P PCDHGC3 PCDHGC4 PCDHGC5 PDE6B PDE7B PFKL PGRMC2 PHTF1 PIM1 PLEKHA2 PLEKHH3 PLEKHO1 PLOD1 PPP1R9B PPP2R2B PRKX PRKY PRR7 PSMA6 PTK2B PWWP2B RAB1B
RAB1C RARA RASAL1 RAVER2 RBFOX2 RBMY1A1 RBMY1B RBMY1C RBMY1D RBMY1E RBMY1F RBMY1J RERE RGMB RGS19 RIN1 RINL RNASEH2C RORA RPS4X RRS1 S100A6 SBF2 SCN4B SDCCAG8
SETD1B SKIDA1 SLC16A1 SLC18B1 SLC25A22 SLC25A38 SLC27A1 SLC8A2 SMURF2 SORBS3 SOX4 SPIDR SPOCK2 SPTBN1 SSBP1 SSBP3 SSBP4 SSTR1 ST3GAL6 STIM1 STK11 STK24 STYXL2 TAF1 TAF1L
TEDC1 TGFB3 TMEM87B TMSB4X TMTC4 TNFRSF1A TNRC18 TNS3 TPI1 TRAF5 TRIO TSBP1 TSPAN14 TTLL10 TTYH3 TUBB3 TUBE1 UBXN7 USP53 VASN VPS26C VSTM2B VTI1B XK XYLT1
XYLT2 YBX2 YPEL4 ZIC1 ZIC4 ZRSR2 ZRSR2P1

Study: GSE72778
